Organism: Homo sapiens
Source: KnockTF
Method: differential expression after knockdown or knockout of a transcription factor or cofactor; direction is not given

Most changed genes, in the source's order (500):
KCTD19, GRIP1, FAM81A, FAIM2, SPOCK1, PKHD1L1, PTPRN, KCNQ5, CYP17A1, CYP1A2, SEZ6, CMKLR1, COL17A1, SLC16A12, HS6ST2, GARIN5B, MAMLD1, TGM5, ADH1C, OSBPL6, PCP4L1, PLB1, ABCA9, LGI3, TLX1,
COL10A1, COL5A1, PRICKLE1, GADL1, HLA-DOA, FBLN5, RASA3, CTSE, HSPB7, CSDC2, CD274, RAB9B, NFAM1, PLA2G2A, SOCS3, ADH1A, KLKB1, BHMT, CDKN2B-AS1, SGSM1, CKMT1A, TMEM71, UGT2B4, LIN28A, LOC100288570,
CACNA1D, ANO5, ROBO4, ANGPTL3, CHI3L1, MUC5B, RAB3C, LPA, UGT1A1, CDH9, SELENOV, SLC8A2, GRIN1, DPYS, ADAM2, TAC3, AGBL4, PRF1, ATP1A2, PRPH2, ANK3, GRID1, KPNA7, LCK, HOXD3,
CEACAM22P, AGXT2, SYCE1L, NKAIN1, FA2H, H2BC17, NCKAP1L, MSI1, DUOX1, EGF, SH2D6, SFMBT2, TANC2, CALB2, CBFA2T3, DDX25, IL15RA, SATB1, PRKAR2B, TBXA2R, TRIM6, GPC1, STAG3, ACSM2A, HOXB7,
CCR7, DLX3, GLI3, EML5, MAP1A, MMRN2, KCNIP4, RPL21P28, RASSF2, BIN1, MAG, HOXD1, JAKMIP2, ART3, ICA1, SYT13, ATP6V1C2, HMGCS2, TRPM5, CYP2C18, CRISPLD1, LOC100129138, H2AC14, GLIPR2, HTR1D,
MEG3, OXCT2, L1CAM, TAGLN3, BFSP1, PGLYRP2, CSMD3, CCDC198, CYP26B1, TNFRSF1B, COL11A1, GUCY2C, EPB41L3, AP3B2, GABRR2, EPSTI1, ARHGEF4, FAM171B, ANGPT1, COX6B2, AHNAK2, CALHM1, LEMD1, CD3D, PLG,
SNAI2, LRGUK, PPP1R1B, PHOSPHO1, CPNE7, MAFB, LBH, AQP6, SULT1E1, SELL, FPGT-TNNI3K, CCND2, MEP1A, MST1R, VWA5B2, COL13A1, SLC22A7, SMPD3, CHST6, UPP2, MECOM, BEAN1, TFPI2, MAP7D3, FAM13C,
CATSPER3, KLHL30, ANKK1, CC2D2B, USH1G, RFX6, DNAH10, CD109, SLC22A25, SEL1L3, NR1I3, KRT80, GABBR1, SRI, ARL4C, EEF1A2, GLI1, RHCE, ADAT3, OTC, DEPP1, SYTL4, HCST, RBPMS2, TSHZ2,
PTP4A1, CD44, B3GNT7, APOLD1, EDN1, GABRA3, REEP1, CHAC1, MAP7, ADAMTS14, NCAM1, LYPD1, BANK1, OLFML2B, DENND2D, CDC42EP3, PIP5KL1, SNCG, PRR18, CCDC73, ZNF470, ITGA10, ZNF423, KLF4, CORIN,
RAPSN, S100A3, CXCR4, SETD7, LRRN4, ZNF837, CRABP2, TUBB6, CTHRC1, P2RX3, ARAP3, DSG1, CPLX1, HIC1, BTLA, LOC388242, ITGA5, COPZ2, COLEC12, AMHR2, PAPSS2, LTK, RGS4, HOXC13, CCN3,
NRN1L, TNS4, LHB, TNNT2, TMEM40, IL18R1, TEX14, SPINT1, DOCK11, ARHGEF37, VSIG2, CSGALNACT1, SEPTIN4, TUBA1A, CAVIN1, TMPRSS3, RAC2, CPA4, ANGPTL4, ARHGAP40, LAMC2, TFEC, FAM149A, BMP2, ATP13A4,
PLAAT4, PCNX2, OSBPL1A, SACK1A, PID1, CX3CR1, SH3RF3, TNFAIP2, MAPK11, DIO2, PTPRVP, POU5F2, SCG5, SLC1A7, HEPHL1, S100A14, SPMIP6, SLC4A8, TLR4, SBK1, TMOD4, BCL2A1, AREG, TSPAN5, PAX6,
TMPRSS2, SLC16A5, LOC643201, HABP2, DPYSL5, UGT1A6, SLC7A10, TEX15, S100A11, CDH3, HTR3B, CORO1A, CYP2B6, ROBO3, GNRH2, TEC, MMP2, AKR1C4, PRSS22, PTGS1, RLBP1, CPA2, SPTA1, WNT7B, PDCD1,
LOC284632, CYP39A1, ACSM5, SAA4, ACSM2B, KIF1A, LRRC17, SLC45A4, HAO1, IGFBP5, TMCC2, ZNF804A, ALOXE3, CIMIP2A, SHROOM4, CACNB3, RTN1, SLC38A8, FAM47E, GPR137B, PTPN7, GC, LOC93432, ZNF488, RBP2,
NTSR1, CDCP1, ARHGDIB, DSC3, MFSD2B, CNFN, RAET1K, CYP2S1, TUBB3, CCN1, SFRP1, SSPN, ABHD12B, LRRIQ1, MDFIC, RHBDL3, MYO1F, CNDP1, CDA, NTNG1, ADAMTS9, TMEM200A, CYB5R2, SLC26A9, FUT1,
ZNF518B, CIITA, ARSJ, KIRREL1, MUC6, CGB7, LAMA2, ZSCAN5B, LHFPL5, GCGR, LOC63930, LOC400548, LOC730668, GPAT3, TRIM29, INHBB, SOCS2, TIE1, LAG3, ZNF177, HAVCR2, ATP1A3, FAM167B, VCAN, LGI4,
AMOTL1, SLC26A3, FRMD5, ELMO1, DNAI4, RNF186, DAPK2, HDX, TBC1D29P, NKD2, ASB2, CHRNA2, OGFRL1, LSP1, PGAP6, ITPR3, PHACTR1, MGAT3, CD300A, HES7, FBLIM1, TJP3, LGALS1, RHOJ, H19,
MAP6D1, DNAH12, TSPAN32, PDIA2, CNIH3, LBP, STPG4, VASH1, SOX18, CORO2B, TIMP1, RCC1, CDH10, ATP2C2, DLX5, INPP4B, GLRB, PACSIN1, YWHAH-AS1, THSD1, GCM1, DSEL, MBOAT4, NSUN7, FANK1,
LOC153910, PCDHGA11, PLEKHN1, SLC5A2, EIF4EBP3, BHLHE41, RAVER1, CCDC13, FGL2, OLFML2A, CYP4F2, DNM1, ALDH1L2, ACVR1C, MAPK15, ASB4, BAAT, H2BC18, BNIPL, TMEM86A, SAMSN1, TIMP4, ATP6V1E1, SLCO6A1, NYNRIN,
REPS2, RNF112, PCDHGB5, RGPD1, IL18, DNMT3L, CDH26, TRERF1, TIAM1, GNG12, TBX15, KCNJ14, CHAD, RENBP, KCNJ11, GMDS, UGT1A3, GOLM1, C1QTNF1, CLCF1, C1orf116, EPHA10, PCSK5, PDK4, TMEM63C

Perturbed factor: PRPF4 (DataSet_02_128)
